Organism: Homo sapiens
Source: Harmonizome dataset CMAP Signatures of Differentially Expressed Genes for Small Molecules
Set type: small molecule perturbation
Association: gene-small molecule associations by differential expression of gene following small molecule perturbation
Measurement: gene expression by microarray

Increased expression (99):
A4GALT, ABAT, ABCG1, ACE, ACOT11, ACOX3, ACP3, ANKRD55, APOL6, ARHGDIG, BAZ2A, BAZ2B, BMP5, BTF3P11, BUB1, CD93, CHN2, CHRNA2, COL3A1, CTNS, CYBRD1, DMD, DOCK10, ECE1, ERG,
ETS1, EVI2A, F13A1, FAS, FAXDC2, FLT3LG, FMO5, FZR1, GAS2, GATA2, GGT1, GPR137, GRK2, GRM7, HLA-DOA, HLA-DQB1, HLCS, HOXB7, HR, HTR4, IL13, INHA, INSL4, ITGB3, ITPR2,
JAK3, KAT8, KCNN2, KCTD14, LDB2, LTA, MAGI2, MARK1, MATN1, MEGF6, MMP16, MTRF1L, MUC3B, MYRF, N4BP1, NDRG2, NECTIN1, NFKBIB, NPFF, NPHS2, NRXN3, PAPOLG, PATZ1, PAX5, PDLIM4,
PDPN, PER2, PGAP3, PGLYRP4, PIK3IP1, PLA2G1B, PLAAT2, PLEKHS1, POU3F4, RAB6A, RAC3, RNPS1, SAMD4A, SEMA3G, SEMA5A, SLC16A3, SLC7A8, SPANXC, TBC1D30, TESC, TNFRSF8, TNNT2, ZNF222, ZNF235

Decreased expression (98):
ADCY6 ADGRL2 AGPAT4 BCL9 BEGAIN BTBD18 C3 CBX8 CDHR2 CDK20 CDON CEL CEP41 CHRNA10 CLSPN CNNM1 COL16A1 COLGALT2 CPED1 CPLANE1 CYP17A1 DNMBP FAAP24 FLCN GALT
GBP2 GIT1 GLB1L GNG7 GPR137B GPR19 GREB1L HDAC11 HNRNPA3P1 HOXA2 HSF2BP IFI6 IFNA17 IQCC KMT5A KRT17 KRT8P12 KRT9 LAX1 LIMS2 LIN7B LMTK2 MAK MCC MEFV
MEGF8 MMP3 MTA2 NIPAL2 NPHP1 NPY1R NTSR1 OPA3 PADI1 PCDH17 PCDHA9 PENK PGP PLCB3 PLEKHO1 PLPPR4 PNRC1 PRELID3A RASSF8 RELB REM1 RFPL3 RGCC RPL23AP32 SCN8A
SCUBE3 SLC35C1 SLC35H1 SLC46A3 SLITRK5 SLN SP4 SPACA9 STAG3 STIM1 STK16 SYCE1L TFCP2L1 TICAM1 TLR2 TPST2 TRAPPC6A UBQLN4 VEGFB VLDLR ZBTB48 ZNF506 ZNF668

Gene list: Prestwick-675-3682
